Organism: Homo sapiens
Source: Enrichr library LINCS L1000 Chem Pert
Set type: genes differentially expressed after treatment with a drug or compound
Resource: https://clue.io/

Up-regulated or higher (27):
- ANGPT2 (angiopoietin 2)
- ANXA11 (annexin A11)
- ASB4 (ankyrin repeat and SOCS box containing 4)
- ATP6V0C (ATPase H+ transporting V0 subunit c)
- BLNK (B cell linker)
- BLOC1S1 (biogenesis of lysosomal organelles complex 1 subunit 1)
- BMAL1 (basic helix-loop-helix ARNT like 1)
- CHN1 (chimerin 1)
- CLCNKB (chloride voltage-gated channel Kb)
- CMPK1 (cytidine/uridine monophosphate kinase 1)
- CPNE3 (copine 3)
- DUSP7 (dual specificity phosphatase 7)
- DYNC1LI2 (dynein cytoplasmic 1 light intermediate chain 2)
- ETF1 (eukaryotic translation termination factor 1)
- FBXO24 (F-box protein 24)
- HESX1 (HESX homeobox 1)
- HTR3A (5-hydroxytryptamine receptor 3A)
- KCND3 (potassium voltage-gated channel subfamily D member 3)
- MROH9 (maestro heat like repeat family member 9)
- NR0B1 (nuclear receptor subfamily 0 group B member 1)
- NR0B2 (nuclear receptor subfamily 0 group B member 2)
- PPP1R14B (protein phosphatase 1 regulatory inhibitor subunit 14B)
- ZNF10 (zinc finger protein 10)
- ZNF783 (zinc finger protein 783)
- ZNF79 (zinc finger protein 79)
- ZNHIT2 (zinc finger HIT-type containing 2)
- ZNHIT6 (zinc finger HIT-type containing 6)

Down-regulated or lower (24):
ABR, AGK, ALOX5AP, ANXA2P2, B9D2, CCL18, CD44, CEP72, CRYGB, DDR2, GARRE1, GATA3, HBS1L, IER3IP1, IGFBP1, IL17RC, IL22RA1, NOX1, P2RY2, PPFIBP2, PPP1R17, PTPN21, RAP1GAP, TBC1D31

Set: CPC014 HT29 6H-mosapride-10.0
